Organism: Homo sapiens
Source: Harmonizome dataset LINCS L1000 CMAP Signatures of Differentially Expressed Genes for Small Molecules
Set type: small molecule perturbation
Association: gene-small molecule associations by differential expression of gene following small molecule perturbation
Measurement: gene expression by L1000 assay

Increased expression (94):
FOSL1, ZBTB16, GNG11, NFE2L3, MAOA, CDC42EP3, DCN, NEFH, 1060P11.3, ELF1, KYNU, STOM, MT2A, SERPINE1, PTGER4, MAFF, CYP1B1, AZGP1, MGP, NFKBIA, NEDD9, MT1G, SESN1, CAV1, ALDH1A3,
TXNIP, TFPI, PMP22, CCL2, FEZ1, DDB2, MT1H, RGCC, CAV2, HOPX, NINJ1, AP2B1, MT1HL1, IRS2, MT1X, RAMP1, SPARC, NR4A3, TNFSF4, GADD45B, PIK3IP1, NMT2, SRPX, PKIG, FDXR,
RELB, EMP1, SORBS2, HSD17B11, HBB, CYTL1, MT1F, FBLN1, APOD, ABAT, MBNL2, ADGRG2, PTGDS, SOX9, RPS6KA2, SPOCK1, AOX1, PRKACB, CCN2, PCDH9, CHIC2, PLPP3, DUSP6, TP53, CDKN1A,
ZMAT3, SFRP4, DKK3, TRIM22, CCN1, RPS27L, TIPARP, PDGFC, TNFRSF10B, PAMR1, BAX, FILIP1L, ATF3, EFEMP1, IL32, PLAU, RFTN1, EFNA1, SAP18

Decreased expression (78):
- HAPLN1 (hyaluronan and proteoglycan link protein 1)
- KRT6B (keratin 6B)
- PLBD1 (phospholipase B domain containing 1)
- GPX3 (glutathione peroxidase 3)
- GLO1 (glyoxalase I)
- S100A14 (S100 calcium binding protein A14)
- EMP2 (epithelial membrane protein 2)
- TUSC3 (tumor suppressor candidate 3)
- PTGS2 (prostaglandin-endoperoxide synthase 2)
- CBR1 (carbonyl reductase 1)
- DSC2 (desmocollin 2)
- SLC7A11 (solute carrier family 7 member 11)
- PFN2 (profilin 2)
- ASNS (asparagine synthetase (glutamine-hydrolyzing))
- CTR9 (CTR9 component of Paf1/RNA polymerase II complex)
- HPRT1 (hypoxanthine phosphoribosyltransferase 1)
- SCGB2A2 (secretoglobin family 2A member 2)
- RPP25 (ribonuclease P/MRP subunit p25)
- TUBB6 (tubulin beta 6 class V)
- RPL10 (ribosomal protein L10)
- BAMBI (BMP and activin membrane bound inhibitor)
- XBP1 (X-box binding protein 1)
- AUTS2 (activator of transcription and developmental regulator AUTS2)
- GYS1 (glycogen synthase 1)
- RUFY3 (RUN and FYVE domain containing 3)
- HEXIM1 (HEXIM P-TEFb complex subunit 1)
- ABCC5 (ATP binding cassette subfamily C member 5)
- VLDLR (very low density lipoprotein receptor)
- BAG2 (BAG cochaperone 2)
- CLNS1A (chloride nucleotide-sensitive channel 1A)
- ME1 (malic enzyme 1)
- CD24 (CD24 molecule)
- CYCS (cytochrome c, somatic)
- URI1 (URI1 prefoldin like chaperone)
- SERPINE2 (serpin family E member 2)
- ENO2 (enolase 2)
- SYNCRIP (synaptotagmin binding cytoplasmic RNA interacting protein)
- TARBP1 (tRNA guanosine 2 -O-methyltransferase TARBP1)
- RAP1GDS1 (Rap1 GTPase-GDP dissociation stimulator 1)
- TNS1 (tensin 1)
- FGFR3 (fibroblast growth factor receptor 3)
- FASTKD5 (FASTK mitochondrial RNA regulator 5)
- PTP4A3 (protein tyrosine phosphatase 4A3)
- UCP2 (uncoupling protein 2)
- SFN (stratifin)
- OAT (ornithine aminotransferase)
- TPM4 (tropomyosin 4)
- CA12 (carbonic anhydrase 12)
- CEMIP2 (cell migration inducing hyaluronidase 2)
- GRSF1 (G-rich RNA sequence binding factor 1)
- NOLC1 (nucleolar and coiled-body phosphoprotein 1)
- SCGB2A1 (secretoglobin family 2A member 1)
- AKR1C2 (aldo-keto reductase family 1 member C2)
- LCN2 (lipocalin 2)
- HMOX1 (heme oxygenase 1)
- TNNT1 (troponin T1, slow skeletal type)
- SCGB1D2 (secretoglobin family 1D member 2)
- ME2 (malic enzyme 2)
- IMPA2 (inositol monophosphatase 2)
- FABP5 (fatty acid binding protein 5)
- PAGR1 (PAXIP1 associated glutamate rich protein 1)
- BNIP3 (BCL2 interacting protein 3)
- GPNMB (glycoprotein nmb)
- PLIN2 (perilipin 2)
- SPRR1A (small proline rich protein 1A)
- ABCC4 (ATP binding cassette subfamily C member 4 (PEL blood group))
- AKR1C1 (aldo-keto reductase family 1 member C1)
- PGK1 (phosphoglycerate kinase 1)
- TACSTD2 (tumor associated calcium signal transducer 2)
- NR2F6 (nuclear receptor subfamily 2 group F member 6)
- PITX1 (paired like homeodomain 1)
- KRT6A (keratin 6A)
- HNRNPAB (heterogeneous nuclear ribonucleoprotein A/B)
- SHQ1 (SHQ1, H/ACA ribonucleoprotein assembly factor)
- CTSL (cathepsin L)
- FXYD3 (FXYD domain containing ion transport regulator 3)
- UGCG (UDP-glucose ceramide glucosyltransferase)
- SCD (stearoyl-CoA desaturase)

Gene set: BRD-K51608872_N,N-dimethyl-6-({[1-(1-naphthyl)-1H-tetrazol-5-yl]thio}methyl)-1,3,5-triazine-2,4-diamine_A549_24.0_h_10.0_um
